Organism: Homo sapiens
Source: Enrichr library Kinase Perturbations from GEO
Set type: genes differentially expressed after knockdown, knockout, mutation or overexpression of the named gene
Resource: http://www.ncbi.nlm.nih.gov/geo/

Up-regulated or higher (300):
FKBPL, EDEM3, ARPC3, SRP14, PSMD14, LRP10, PLOD3, RALY, SLC9D1, TRAF3, COPZ2, DAPK2, XRCC6, PTP4A3, PKM, ANK3, NCDN, RIOK3, ENSA, PPRC1, CRCP, PARS2, C9orf72, GARS1, SNRPD1,
RHBDL1, RBPMS2, DYNLL1, DRG1, NCKAP1, SPRYD3, TSPAN9, PABPN1, OCIAD1, RNF181, RAB11B, CSTF3, PFKL, PDLIM7, ELP2, GPRASP1, MYD88, NMD3, PDXP, DESI2, CDK2AP1, WFS1, SLC25A5, ALDH18A1, UBP1,
SLC52A3, DES, ZW10, LPAR1, DBNDD2, BTD, NPLOC4, IFITM3, DDIT4, EFTUD2, IDH3B, GPN2, TSN, TSPAN3, SBK1, G3BP2, BLOC1S5, SH2B1, CTBP1, RPS6KA4, SPSB3, CIAO2A, CWC15, PGD, SRSF9,
SPRTN, CALR, PAK1IP1, HDGF, ACTN4, RAD23B, BRK1, PSMC2, OSBPL2, POP7, YWHAH, PPIA, TAF13, PER1, SLC4A2, CAPN2, LRPAP1, CLK3, AMPD3, ATG5, CMIP, NOSIP, PITPNA, LIMD1, UBE2A,
ATXN10, DAP3, COL5A2, CLPTM1L, H2AZ2, ZDHHC16, WBP1, SEC22B, GLRX2, MTFR1L, BKGD, ZNHIT1, SNTA1, URM1, NDUFAF5, LMF1, CTSA, ZNF274, ITPA, PCBP4, PSMA2, ELL2, SPTAN1, SELENOM, MED21,
EIF4A3, TSPO, UXS1, CAMK1, DESI1, F2R, TMEM234, ADGRG1, SBNO1, ATP6V0E1, CAPZA1, GNAI2, RAB4A, ADRM1, SNAP47, SCRN2, ZRANB1, NIF3L1, CDIP1, SNX1, PRNP, SCAMP3, UBE2G1, CFAP68, NEK7,
TGM2, GET3, ATOSB, TRIM47, RARS1, MED7, TOMM70, MTX2, AP2M1, UBL4A, ATP1B3, S100A6, DECR1, MPP3, AP1S1, MTPN, ATXN7L1, MRPL46, PGP, POLRMT, PRKACA, SMS, TRIM41, SURF4, BRD2,
SESN3, P4HB, S100A10, RNPS1, RAB1B, IGDCC4, NDUFAF7, AKT1, EIF2S2, TNC, ACADS, CPSF1, FAM8A1, EPHX2, SPAST, GALNS, PPA1, RRAS, BACE2, NAPG, HIVEP1, LAPTM4B, MED10, MCFD2, VIM,
ECI2, NT5M, SKAP2, COPZ1, RPRD1A, ACOT9, HAUS3, HS6ST1, NKX2-5, RNF115, SLC39A1, TPRG1L, EIF4E2, ZMPSTE24, SRP9, REXO2, KLHL22, RAB4B, AKIP1, PSMB6, RNF10, CAMK2B, INTS6, QDPR, REX1BD,
ARFGAP2, EXOC4, AOX1, RAB29, SPCS3, EGLN2, KCMF1, NUP88, NME1, HRAS, PLOD2, DUSP8, RAP2C, BCL9L, NKIRAS1, VRK3, PLA2G5, EI24, TMBIM1, BAX, ODR4, TTC17, AOC3, VASN, PREB,
GAMT, SLC35A4, ANXA4, EIF3B, GNL3, H2BC10, MINK1, ATG13, ITGB1BP2, MTOR, POFUT2, SCRN3, SCAMP2, H1-2, ARPP19, STIP1, NAXD, GRPEL1, KLHL2, TMEM161A, OTUD7B, TPMT, SLC44A1, CD151, MAPK12,
SAMD8, FSTL1, ABHD17A, CETN2, PTK2B, PLEKHG2, AARS1, GET4, DBI, MAPK10, SEC23B, CKB, NUCB1, TRAFD1, RPS27L, MAP3K3, EIF2B2, MORN4, PHC2, CDK8, CARHSP1, PGK1, MBOAT2, IMPA1, DNAJC14

Down-regulated or lower (300):
FBXW5, RSAD2, KLHL24, FKBP3, DUS3L, EIF4E3, TMOD3, OXNAD1, COQ9, ARL6IP1, HSP90AB1, IFNGR2, RPS5, EVI5, ABCC8, GDI2, MAP1LC3B, BMPR2, BACC1, PCCB, EPHB4, PLGRKT, MPND, PARP12, NDUFS6,
EXOSC10, LAMB1, SPRY2, CLEC10A, FECH, RDX, SRA1, GSTM5, MKRN1, KLHDC4, OAZ1, RDM1, EIF4B, FDFT1, GSTK1, CDC5L, CSGALNACT1, ARGLU1, AJUBA, VPS37A, DIPK1B, PXMP2, PPP1CA, ZFAND2A, ESRRB,
POLR2E, RFXANK, MYCT1, PCBP2, BZW2, LGI1, NHERF1, UQCRHL, WWP2, CYC1, VEGFB, C12orf57, SELENOS, BCL2L11, RBL2, MTRR, GINM1, CASP2, KHDRBS3, SLC7A8, CHIC2, RPL8, SPNS1, ANKRD6, PRRX1,
KCNIP2, OGFOD3, HSPA5, SKA2, GKAP1, AIG1, GRHPR, NACA, PEX6, KEAP1, AP4S1, MYOZ2, TFB2M, WNK4, THRAP3, NUDT22, AS3MT, LRRC42, ICMT, CBL, CHCHD7, LAMA4, PSME1, CERK, SELENBP1,
MMUT, FAM133B, RARG, SF3B2, PAK3, SLC6A8, SNX9, RBMX, MRRF, SPAG7, IMMP2L, NR1H3, SLC35B2, DGKA, CXADR, VAMP2, ST6GALNAC6, VBP1, ZDHHC20, CAV2, ATP5PB, NCOA1, RPL7A, NUCLEOLIN, SUCLA2,
TRAPPC2L, OXLD1, COXFA4, ECHDC3, WDFY3, ATM, ADHFE1, PLAAT1, DHRS3, FIGN, HOPX, CORO2A, ASB14, HSD17B10, ARVCF, LBX1, GNPDA2, AIFM1, BNIP3L, DLAT, ATAD2B, SELENOP, RFC1, RAB7A, TXLNB,
CCT2, PHYH, FSAF1, PPP3CA, ZMYND11, EIF4E, ALKBH5, FLNB, RPS7, ADSL, HADHB, U2SURP, GATAD2A, FBH1, DFFA, TEK, EEF1A1, CCNI, SDHD, CNOT8, MRPL14, TOPORS, PPP6R3, CACFD1, DSG2,
RARB, NOP53, CRNKL1, YPEL3, SQOR, ITSN2, NOP9, PRKCI, SLC8B1, MCTS1, YIPF7, DSC2, TMED7, PNPLA7, TMEM203, TRIP6, IDH2, UBE3A, PPP4R3A, PSIP1, AHRR, PFKFB2, NAP1L1, TFPI, GPD2,
DOLK, SLC27A1, ERGIC2, PEX12, AK2, BCKDHB, NDUFB2, CD7, NFU1, ENPP2, ACVRL1, NPM1, BICD2, TM4SF1, DHX40, LGALS8, NUMA1, MTG1, MTM1, MRPL16, NDUFA7, BSG, LRRC3B, IRS1, CYBA,
C1QBP, ZFAND6, ITGB6, EEF2, PSMG1, ABCC9, ASAP1, EIF5A, DTNBP1, DELE1, RPS4Y1, CLK1, MRPL30, LAS1L, EDRF1, TOMM20, SMC6, NSUN2, KMT2C, SF3A3, AAMDC, GPX1, EPHA4, RTN2, FBL,
DNAJC19, PRKD3, RORA, IL10RB, RPS2, DDT, CLN6, NAE1, FANCL, CILK1, SUB1, EZH1, DLG1, ATXN7L3B, PDCL3, GNA11, MRPL17, TIMM23, RNF114, RGS3, INMT, RMND1, MTFP1, ECE1, CCT5,
AKR7A2, CETN3, MAPK8IP2, TPRA1, RPA2, RBFOX1, CAVIN4, MYG1, ETFB, ADAT2, CHMP4B, OGFR, INPP5K, OSGEP, COPE, GPT, EMCN, FBLIM1, SLC6A6, GMPR, COX7A2, NIT2, TJP1, KCNJ8, PTPN18

Gene list: AKT1_activemutant_10_GDS2304
Study: GDS2304
